Organism: Homo sapiens
Source: Harmonizome dataset Tahoe Therapeutics Tahoe 100M Perturbation Atlas
Set type: drug perturbation
Association: gene-drug perturbation associations by differential expression of gene following drug perturbation
Measurement: gene expression by RNA-seq

Increased expression (100):
- SERPINE1 (serpin family E member 1)
- APOB (apolipoprotein B)
- VEGFA (vascular endothelial growth factor A)
- FNDC3B (fibronectin type III domain containing 3B)
- ERRFI1 (ERBB receptor feedback inhibitor 1)
- EEF2 (eukaryotic translation elongation factor 2)
- SPTBN1 (spectrin beta, non-erythrocytic 1)
- MYH9 (myosin heavy chain 9)
- AFDN (afadin, adherens junction formation factor)
- RALGAPA2 (Ral GTPase activating protein catalytic subunit alpha 2)
- FN1 (fibronectin 1)
- C3 (complement C3)
- GPAM (glycerol-3-phosphate acyltransferase, mitochondrial)
- BHLHE40 (basic helix-loop-helix family member e40)
- MAP4K4 (mitogen-activated protein kinase kinase kinase kinase 4)
- PTTG1IP (PTTG1 interacting protein)
- HNRNPA1 (heterogeneous nuclear ribonucleoprotein A1)
- LRMDA (leucine rich melanocyte differentiation associated)
- CFB (complement factor B)
- MACF1 (microtubule actin crosslinking factor 1)
- RBM39 (RNA binding motif protein 39)
- PLEC (plectin)
- PABPC1 (poly(A) binding protein cytoplasmic 1)
- RPL3 (ribosomal protein L3)
- SESTD1 (SEC14 and spectrin domain containing 1)
- DSCAM (DS cell adhesion molecule)
- NKD1 (NKD inhibitor of Wnt signaling pathway 1)
- DSPP (dentin sialophosphoprotein)
- DDIT4 (DNA damage inducible transcript 4)
- IGF2BP2 (insulin like growth factor 2 mRNA binding protein 2)
- A2M (alpha-2-macroglobulin)
- SAMD4A (sterile alpha motif domain containing 4A)
- EML4 (EMAP like 4)
- ELL2 (elongation factor for RNA polymerase II 2)
- SORL1 (sortilin related receptor 1)
- TRIO (trio Rho guanine nucleotide exchange factor)
- EPAS1 (endothelial PAS domain protein 1)
- ACSL4 (acyl-CoA synthetase long chain family member 4)
- VPS54 (VPS54 subunit of GARP complex)
- PTPRM (protein tyrosine phosphatase receptor type M)
- WAC (WW domain containing adaptor with coiled-coil)
- RERE (arginine-glutamic acid dipeptide repeats)
- ABCA1 (ATP binding cassette subfamily A member 1)
- TNS1 (tensin 1)
- TF (transferrin)
- PUM2 (pumilio RNA binding family member 2)
- UBR4 (ubiquitin protein ligase E3 component n-recognin 4)
- DLC1 (DLC1 Rho GTPase activating protein)
- LOC112694756 (uncharaterized LOC112694756)
- PTK2 (protein tyrosine kinase 2)
- FLNB (filamin B)
- ABCA5 (ATP binding cassette subfamily A member 5)
- LRRTM4 (leucine rich repeat transmembrane neuronal 4)
- FAT1 (FAT atypical cadherin 1)
- SF3B1 (splicing factor 3b subunit 1)
- PSME4 (proteasome activator subunit 4)
- LCOR (ligand dependent nuclear receptor corepressor)
- SMAD3 (SMAD family member 3)
- EEF1A1 (eukaryotic translation elongation factor 1 alpha 1)
- ICAM1 (intercellular adhesion molecule 1)
- EIF3A (eukaryotic translation initiation factor 3 subunit A)
- IQSEC1 (IQ motif and Sec7 domain ArfGEF 1)
- TRIM26 (tripartite motif containing 26)
- DOCK4 (dedicator of cytokinesis 4)
- WDFY2 (WD repeat and FYVE domain containing 2)
- ABTB3 (ankyrin repeat and BTB domain containing 3)
- EIF4B (eukaryotic translation initiation factor 4B)
- RAD23B (RAD23 nucleotide excision repair protein B)
- DOCK5 (dedicator of cytokinesis 5)
- ZMIZ1 (zinc finger MIZ-type containing 1)
- ASAP2 (ArfGAP with SH3 domain, ankyrin repeat and PH domain 2)
- NEDD9 (neural precursor cell expressed, developmentally down-regulated 9)
- HLF (HLF transcription factor, PAR bZIP family member)
- PTPRF (protein tyrosine phosphatase receptor type F)
- MED15 (mediator complex subunit 15)
- QKI (QKI, KH domain containing RNA binding)
- LRRC1 (leucine rich repeat containing 1)
- MED13L (mediator complex subunit 13L)
- TNIP1 (TNFAIP3 interacting protein 1)
- MRTFA (myocardin related transcription factor A)
- NFAT5 (nuclear factor of activated T cells 5)
- P4HB (prolyl 4-hydroxylase subunit beta)
- MYO1B (myosin IB)
- NEDD4L (NEDD4 like E3 ubiquitin protein ligase)
- CAMTA1 (calmodulin binding transcription activator 1)
- MSI2 (musashi RNA binding protein 2)
- ARHGEF12 (Rho guanine nucleotide exchange factor 12)
- HSP90B1 (heat shock protein 90 beta family member 1)
- TBL1XR1 (TBL1X/Y related 1)
- MAN1A1 (mannosidase alpha class 1A member 1)
- PRRC2C (proline rich coiled-coil 2C)
- ARHGEF18 (Rho/Rac guanine nucleotide exchange factor 18)
- NONO (non-POU domain containing octamer binding)
- PPP6R3 (protein phosphatase 6 regulatory subunit 3)
- SEPTIN9 (septin 9)
- CSNK1A1 (casein kinase 1 alpha 1)
- PTBP3 (polypyrimidine tract binding protein 3)
- TGFBI (transforming growth factor beta induced)
- NIPBL (NIPBL cohesin loading factor)
- MLLT10 (MLLT10 histone lysine methyltransferase DOT1L cofactor)

Decreased expression (100):
- SERPINA1 (serpin family A member 1)
- AKAP12 (A-kinase anchoring protein 12)
- IGF2 (insulin like growth factor 2)
- MT2A (metallothionein 2A)
- GAPDH (glyceraldehyde-3-phosphate dehydrogenase)
- TIMP1 (TIMP metallopeptidase inhibitor 1)
- SERPINA3 (serpin family A member 3)
- IGFBP1 (insulin like growth factor binding protein 1)
- TMSB10 (thymosin beta 10)
- HSPA5 (heat shock protein family A (Hsp70) member 5)
- RPS6 (ribosomal protein S6)
- GPC6 (glypican 6)
- CP (ceruloplasmin)
- AHSG (alpha 2-HS glycoprotein)
- RPS24 (ribosomal protein S24)
- HMGA1 (high mobility group AT-hook 1)
- RPLP1 (ribosomal protein lateral stalk subunit P1)
- FTL (ferritin light chain)
- RPS19 (ribosomal protein S19)
- TPT1 (tumor protein, translationally-controlled 1)
- ENO1 (enolase 1)
- SCD (stearoyl-CoA desaturase)
- PLIN2 (perilipin 2)
- RPL35A (ribosomal protein L35a)
- RPS8 (ribosomal protein S8)
- RPLP2 (ribosomal protein lateral stalk subunit P2)
- ZBTB20 (zinc finger and BTB domain containing 20)
- RPL31 (ribosomal protein L31)
- APOA2 (apolipoprotein A2)
- STAT1 (signal transducer and activator of transcription 1)
- HSP90AA1 (heat shock protein 90 alpha family class A member 1)
- GMDS (GDP-mannose 4,6-dehydratase)
- RPL37A (ribosomal protein L37a)
- GCLC (glutamate-cysteine ligase catalytic subunit)
- MARCKS (myristoylated alanine rich protein kinase C substrate)
- RPL34 (ribosomal protein L34)
- INTS6 (integrator complex subunit 6)
- ASPH (aspartate beta-hydroxylase)
- TPM4 (tropomyosin 4)
- HSPD1 (heat shock protein family D (Hsp60) member 1)
- CD55 (CD55 molecule (Cromer blood group))
- IRF2BP2 (interferon regulatory factor 2 binding protein 2)
- GBE1 (1,4-alpha-glucan branching enzyme 1)
- RPS16 (ribosomal protein S16)
- PARP14 (poly(ADP-ribose) polymerase family member 14)
- RPS29 (ribosomal protein S29)
- GPC3 (glypican 3)
- RPS14 (ribosomal protein S14)
- FOXP1 (forkhead box P1)
- IFITM1 (interferon induced transmembrane protein 1)
- ACTG1 (actin gamma 1)
- RPL36 (ribosomal protein L36)
- RPL12 (ribosomal protein L12)
- DSTN (destrin, actin depolymerizing factor)
- RPS5 (ribosomal protein S5)
- GOLGB1 (golgin B1)
- PDLIM5 (PDZ and LIM domain 5)
- RPL9 (ribosomal protein L9)
- MAGI2 (membrane associated guanylate kinase, WW and PDZ domain containing 2)
- RPS25 (ribosomal protein S25)
- ENKUR (enkurin, TRPC channel interacting protein)
- AMBP (alpha-1-microglobulin/bikunin precursor)
- MAP1B (microtubule associated protein 1B)
- RPS20 (ribosomal protein S20)
- PLCB1 (phospholipase C beta 1)
- RPS15 (ribosomal protein S15)
- ATP10A (ATPase phospholipid transporting 10A (putative))
- GCC2 (GRIP and coiled-coil domain containing 2)
- BTG1 (BTG anti-proliferation factor 1)
- ERO1A (endoplasmic reticulum oxidoreductase 1 alpha)
- EHBP1 (EH domain binding protein 1)
- RPL5 (ribosomal protein L5)
- NPR2 (natriuretic peptide receptor 2)
- EIF4G3 (eukaryotic translation initiation factor 4 gamma 3)
- BPTF (bromodomain PHD finger transcription factor)
- RPL38 (ribosomal protein L38)
- ISG15 (ISG15 ubiquitin like modifier)
- AHNAK (AHNAK nucleoprotein)
- RPL10A (ribosomal protein L10a)
- RPS13 (ribosomal protein S13)
- MAP1LC3B (microtubule associated protein 1 light chain 3 beta)
- RPL19 (ribosomal protein L19)
- RPL28 (ribosomal protein L28)
- POTEF (POTE ankyrin domain family member F)
- TMEM123 (transmembrane protein 123)
- MCL1 (MCL1 apoptosis regulator, BCL2 family member)
- IFI6 (interferon alpha inducible protein 6)
- S100A9 (S100 calcium binding protein A9)
- ZSWIM6 (zinc finger SWIM-type containing 6)
- RNF213 (ring finger protein 213)
- SLC38A1 (solute carrier family 38 member 1)
- ARHGAP18 (Rho GTPase activating protein 18)
- ENPP1 (ectonucleotide pyrophosphatase/phosphodiesterase 1)
- UGDH (UDP-glucose 6-dehydrogenase)
- UBC (ubiquitin C)
- UBE2V1 (ubiquitin conjugating enzyme E2 V1)
- RBBP6 (RB binding protein 6, ubiquitin ligase)
- SPDYA (speedy/RINGO cell cycle regulator family member A)
- GK (glycerol kinase)
- NPAS2 (neuronal PAS domain protein 2)

Gene list: Cyclosporin A_HepG2/C3A
Cyclosporin A perturbation in HepG2/C3A cell line (Tahoe Therapeutics)
